# influenza_human_whole blood_GDS3919_microbe:44

Organism: Homo sapiens
Source: Enrichr library Microbe Perturbations from GEO
Set type: genes differentially expressed after infection
Resource: http://www.ncbi.nlm.nih.gov/geo/

Up-regulated or higher (274):
MX1, SH3GLB1, H2AZ1, PSMA5, IGLL1, FOLR3, SEC11A, TENT5C, MDH1, GYG1, SCO2, IFIT3, PCMT1, CHIC2, B4GALT5, NDUFB3, MT1A, ATP5F1EP2, VAMP5, EPSTI1, ABCA1, FFAR2, LILRA5, FAU, TXN,
H2BC12, SFT2D1, MSRB1, CEBPB, PGS1, TBCA, GAPDH, RPSA, IL18RAP, DNAJA1, CKLF, RPL13AP3, NOP10, UGCG, UQCRQ, ALPL, TMEM140, COX17, QPCT, DUSP5, COX5B, IFI27, STAT2, RPS27A, TMED10P1,
UQCRH, UQCRHL, TMEM256, IRF9, CST7, KDELR2, UQCRFS1, GCA, DEFA1, RPL27, SAMD9L, SUZ12, TAP1, PRDX4, SERPINB1, STAT1, TPST2, CNIH4, TIMP1, RPL9, H2AC18, IRF2BPL, BASP1, PRDX5, H2AC20,
LY96, OSCAR, EIF4A1, S100A8, RPL30, TMSB10, MZB1, H4C3, COMMD3, OAS2, XAF1, TLR5, MTF1, CEACAM1, LDHA, RPL36AL, COXFA4, GNAS, HINT1, IFITM3, IFNGR1, HLA-B, DYNLL1, TMX1, UBE2J1,
TIMM10, SEC61G, COX8A, RPL31, FBXO6, CLIC1, LCN2, ZBP1, TMEM123, DNAJB11, IRF7, RPLP0, AQP9, PSMB1, H2BC5, GLRX, ATP5PO, MYL12A, MCEMP1, RPS17, TRIB1, TMEM258, TNFAIP6, RPL39, RPL17,
TNFSF10, RPL21, LY6E, IFIT1, TRIM22, SLIRP, ATP5PF, TUBA1B, GBP1, MYL12B, ZDHHC19, RPS6, TXNDC5, COX7A2, SDF2L1, PRDX1, UBC, RPL35, CAMP, TRAM1, SSR4, XBP1, SLC16A3, SNRPD2, DEFA1B,
SAT1, SNRPG, TXNDC17, ITM2C, MYL6, PPA1, IL18R1, PADI4, SPCS1, DAD1, NDUFA1, PIM2, PSMA6, MMADHC, PARP9, CEBPD, RGS18, GSTO1, IL10RB, FPR1, MARCKS, KLF6, LGALS1, CFLAR, CSF3R,
HERC5, MMP9, BCL6, PLAC8, FCER1G, HSP90B1, ATP5F1A, RPL26, COX5A, SHISA5, ALOX5AP, RPS25, PRR13, NFKBIA, RNASE2, CKAP4, RGS19, NDUFB8, CHCHD2, RPS15A, IFIT2, RPL24, RPN1, LSM1, ROMO1,
IFI6, FLOT2, ISG20, ADM, LYRM1, TMBIM4, H2BC21, ATP6V0E1, SAMD9, EIF2AK2, PSMB3, RPS29, RPL6, VNN2, TNFSF13B, SELL, SOD2, JTB, ISG15, RNF149, ATP5F1B, RAB5IF, YWHAH, HLA-H, LAP3,
TYMP, NT5C3A, LCP1, ACTN1, SLC2A3, DEFA3, PLBD1, CLEC1B, CD14, EIF4A2, JCHAIN, PROK2, IFITM1, DYNLT1, LITAF, MMD, TYROBP, ACTG1, BRI3, MANF, RPS10, SEPTIN5, PSME2, EEF1B2, SRGN,
CYBA, FKBP11, IFI35, PSMB6, RPL41, COX7C, HSP90AA1, POMP, PGD, LYN, HELZ2, NFE2, CCND3, NRGN, IFI44, NDUFS5, SRSF9, HCP5, NDUFV2, S100A12, ADCY3, DUSP3, RPL35A, SEC61B

Down-regulated or lower (326):
ACSL1, ACTB, ACTR2, ADAP1, ADGRE3, ADGRE5, ADIPOR1, AHR, AHSP, AKR1D1, ALAS2, ALDH9A1, ALPP, AMY1C, AP1S2, ARHGEF18, ARHGEF2, ARL6IP5, ARPC3, ARPC5, ASCC2, ATP6AP2, ATP6V1B2, B2M, BCL2L1,
BCYRN1, BLVRB, BLZF1, BTF3, BTG1, C1orf162, CARM1, CCL5, CCNI, CD2, CD247, CD44, CD68, CD7, CD74, CD81, CD8A, CD93, CFAP418, CFD, CFL1, CIB1, CLC, CORO1A, CPVL,
CRCP, CREB1, CRIP1, CSF1R, CSF2RA, CSNK1G2, CST3, CTDSP2, CTSB, CTSS, CX3CR1, CYTH4, DAPP1, DAZAP2, DCAF12, DDX51, DMC1, DMTN, DNAJC28, DOCK2, DPYSL2, DPYSL5, DTWD2, DUSP19, EEF1A1,
EEF1G, EEF2, EFHD2, EID2B, EIF3F, EIF3K, EIF3L, EIF4B, ELOVL5, EMP3, EPB42, ESYT2, ETS1, F2R, FAM177A1, FARSB, FBXO7, FCGR3B, FCGRT, FCMR, FCN1, FGD3, FGL2, FKBP14, FKTN,
FNBP1, FTH1P3, FXYD5, GABPB2, GIMAP4, GLRX5, GNAI2, GNLY, GNS, GPSM3, GSPT1, GSTP1, GUCD1, GUK1, GYPC, GZMH, H3-3A, H3P6, HACD4, HAGH, HAUS2, HBA2, HBB, HBD, HBG1,
HBG2, HBM, HBQ1, HCLS1, HCST, HLA-DMA, HLA-DMB, HLA-DPA1, HLA-DRA, HLA-E, HSD17B7, HSPA1A, HYPK, ICAM3, IFITM2, IFT38, IGF2R, IL10, IL17RD, IL18, IL7R, INIP, IQGAP1, IRF1, ITGB2,
ITIH5, ITPK1-AS1, JAML, JUND, KLF2, KLRB1, LAIR1, LASP1, LILRA2, LILRB1, LILRB3, LIME1, LMOD3, LOC729603, LPXN, LRP10, LRRFIP1, LST1, LTA4H, LTB, LYL1, LYZ, MAP7D1, MAPKAPK3, MARF1,
MBD4, MCM8, MCMDC2, METTL21A, MFNG, MIGA1, MIMS2, MKRN1, MSN, MXD4, MYADM, MYH9, NCOA4, NDE1, NIBAN1, NKG7, NLRP8, NOP53, NPC2, NUBPL, OAZ1, OCIAD1, ORC6, PABPC1, PCBP1,
PCBP2, PDCD4, PDCD7, PDE4C, PDSS2, PFN1, PI3, PIP4K2A, PLSCR3, PNPT1, PPM1F, PPT1, PRF1, PRKCH, PRXL2A, PSAP, PSMB10, PTBP3, PTMA, R3HDM4, RAB5B, RACK1, RASAL3, RAX2, RGS2,
RHOA, RHOG, RN7SL1, RNA28S5, RNASET2, ROCK2, RPL10A, RPL11, RPL15, RPL18, RPL19, RPL23, RPL23AP64, RPL3, RPL37A, RPL38, RPL5, RPL7L1, RPLP1, RPLP2, RPS13, RPS15, RPS16, RPS19, RPS2,
RPS20, RPS26, RPS26P11, RPS27, RPS28, RPS4X, RUNX3, RXRA, S100A10, S100A11, S100A4, S100A9, SARAF, SEPTIN9, SGK1, SH3BGRL3, SHCBP1, SHROOM4, SIGLEC10, SIRPA, SLC15A3, SLC16A12, SLC25A39, SLC35E1, SLC44A2,
SLC44A4, SLC7A5P2, SNCA, SORL1, SPOCK2, SPRYD3, SSH2, STK4, STRADB, SUN2, TAGLN2, TALDO1, TCAF1, TCAF2, TESC, TGFBI, TMBIM6, TMEM154, TMEM17, TMEM267, TMSB4X, TNFRSF14, TUBA1A, TXNIP, UBA52,
UBB, UBXN6, UCP2, USP49, VCAN, VCF1, VIM, VMP1, VPS37C, VPS51, WAS, WBP2, XPNPEP3, YBX1, YBX3, YPEL3, YRDC, ZFP36L1, ZMIZ1, ZNF14, ZNF223, ZNF430, ZNF486, ZNF682, ZNF69,
ZNF786

Study: GDS3919
